Organism: Homo sapiens
Source: Harmonizome dataset NIBR DRUG-seq U2OS MoA Box Gene Expression Profiles
Set type: drug perturbation
Association: gene-drug perturbation associations by differential expression of gene following drug perturbation
Measurement: gene expression by RNA-seq

Increased expression (190):
CDC20, MT2A, TIMP1, GSTP1, KRT18, MT1E, MRPS34, TIMM13, HMGA1, PFN1, HSPA8, NME1, RPS2, ATP6V0B, SSR4, CCDC85B, BUD31, PPP1R14B, CCNB1, UPP1, RPS19BP1, RACK1, ZNRD2, S100A6, CIAO2B,
MFSD2B, S100A9, RPLP2, GADD45GIP1, AURKAIP1, TMBIM6, UBB, TOMM40, RPL29, HRNR, RPL8, OAZ1, FAU, IL32, PSMB3, MAP7D1, RPL28, HSD17B10, TAGLN, CD63, PHLDA2, COX4I1, TXNRD2, IRAK1, EMC6,
ARFGAP1, COX6B1, ZNF593, NUDC, UCK2, PTTG1, EIF6, TXNL4A, FGF1, GUK1, CCNI, NOP16, RPSA, TAF10, SNRPB, MAPKAPK2, PSMB6, TBCB, NAA10, TPM2, TGM2, SLC3A2, MZT2B, RPL15, LAMTOR1,
COX5B, RPL41, PTRH2, POLR2F, RNF145, RPS5, NDUFB9, RUVBL2, FAHD2B, OCIAD2, TOMM5, UQCR10, NANS, MYL9, ACTG1, BOP1, KIFC3, LGALS1, MDH2, LSM7, MAPKAPK3, BOLA2B, SNRPD2, IFITM3, SEC61A1,
RPS15, MRPS26, PQBP1, NDUFC2, RPL35, RPL37A, DHX37, NDUFA11, RPLP1, SDC4, MZT2A, IMP4, ARPC4-TTLL3, RPL18A, TMEM147, IFRD2, YDJC, BCL2L12, NHP2, SLC52A2, GGT1, NME1-NME2, UBA52, POLR3H, DMKN,
NDUFA13, HDGF, COX6A1, B4GALT2, SNRPC, LIMK2, MRPL24, SELENOM, SH3BGRL3, RANGAP1, LINC02762, MLF2, PLEC, PPDPF, SCYL1, UBE2S, MRPL15, NDUFS7, MRPL12, RNF181, RHOC, WDR74, SNRPD3, RANBP1, TSPO,
IL18, HMOX2, C19orf33, ATOX1, ITGA3, SCO2, LY6E, SELENOW, EXOSC4, ISOC2, C11orf24, SMAGP, POLR2I, CLIC1, NAPRT, EXT1, PFDN2, ARFRP1, PYCR1, DPH2, ROMO1, RPL37, ETV4, MRPL13, POLR2J,
WDR77, KIF1C, PPM1F, NCLN, S100A2, MT1X, AIMP2, TMEM258, NDUFB7, ELOB, EIF3G, POLR2C, BUD23, KLF16, IMPDH2

Decreased expression (91):
RRM2, TPM1, TMSB4X, EDN2, CXCL14, PCLAF, TOP2A, MCM3, EEF1A1, ARL6IP1, CPA4, DHRS2, MAB21L4, HSPA1A, MCM6, UBE2C, RAD21, DDX17, WNT11, GNAS, CALM2, DCBLD1, PLCD1, TRIR, SCD,
HNRNPD, GSN, HSD17B4, SLC38A2, TUBB, STMN1, ARFGAP3, MSMO1, BMP4, PDLIM1, LMCD1, ZCCHC24, SOX4, GPM6A, PLCXD1, TMEM37, PHKB, NREP, CDKN1C, NDN, HNRNPA1, MAGEF1, ACO1, C1orf198, AHNAK2,
CHAF1B, DDB2, NEURL1B, CTSL, PIF1, RHOBTB3, APOBEC3B, MCM7, PCDHB5, FXYD6-FXYD2, MELK, MTHFD2, GABARAP, AKIP1, C1GALT1, HBP1, CHMP1B, CDKN2C, PLCE1, TPT1, KTN1, ZFHX4, DNMT1, FSTL1, NPC2,
FEN1, ZNF766, LAMA5, SLBP, ARL4C, MUSK, ENO2, VMP1, LOXL4, KLC4, L1CAM, USP1, SPARC, DPYSL3, GINS2, MYOM2

Gene set: AB-30-CR11_0.01uM
Dose=0.01uM, Bi-2536, Polo-like Kinase-1 (Plk-1) Inhibitors;Antimitotic Drugs targeting PLK1, BRD4 (Novartis, 11364421)
Link: https://pubchem.ncbi.nlm.nih.gov/compound/11364421
